Organism: Mus musculus
Source: Enrichr library HDSigDB Mouse 2021
Set type: gene signatures collected for Huntington's disease research
Resource: https://www.hdinhd.org/

Genes (400):
Aadac, Abca1, Abi3bp, Ace, Actn2, Acvr1c, Acvrl1, Acy3, Adamts3, Adamts6, Adcy5, Adgrl2, Adora2a, Adra2b, Adra2c, Agfg2, Ago4, Ahi1, Akap9, Ano3, Anp32e, Anxa5, Ap1s1, Ap5m1, Arg2,
Arhgap10, Arhgap33, Arhgap42, Arid5b, Arl5a, Arpc5, Arpp19, Atad2b, Atf6, Atp2b1, B2m, B3gnt2, Bcl6, Bet1, Bex1, Brix1, Cabp1, Cacna2d3, Cacnb3, Cacng4, Camk2d, Camk2n1, Camk4, Camkk2, Camkv,
Caprin2, Cckbr, Ccm2, Ccnc, Ccr6, Cd200, Cd4, Cd72, Cdh18, Cdh19, Cep192, Cetn2, Cfap69, Chd7, Chic2, Chrm3, Chrm4, Chuk, Cirbp, Cks2, Clspn, Cnr1, Cntn6, Cntnap3, Coch,
Cplx2, Cpne9, Crip2, Csmd3, Cspp1, Ctxn1, Cul4b, Cyp4x1, Dagla, Dcx, Ddit4l, Ddn, Dgat2l6, Dhcr24, Dhrs3, Dimt1, Dio2, Dis3, Dld, Dlgap3, Dnajc13, Drd1, Drd2, Dusp14, Dzip1,
Ece2, Edc4, Egr2, Egr3, Eid1, Eif4a2, Elapor1, Emb, Eola1, Epyc, Erlec1, Etf1, Etfbkmt, Eya1, Fa2h, Fbxl16, Fbxo28, Fcho1, Fkbp14, Foxo1, Gabrd, Gabrg1, Galnt17, Garem1, Gas5,
Gask1b, Ggact, Git1, Glra2, Glra3, Glrx3, Gng3, Gnpnat1, Gp1bb, Gpd1, Gpr12, Gpr139, Gpr149, Gpr26, Gpr52, Gpr6, Gpr83, Gprasp2, Gprin3, Gpx6, Greb1l, Grm1, Grm4, Gsg1l, Gsto1,
Gstz1, Gtpbp8, Guf1, Hbegf, Hdac1, Hipk4, Hmgn5, Homer1, Hpca, Hras, Hrh3, Hspa13, Hspa8, Htr1b, Htr1d, Htr2a, Htr2c, Idi1-ps1, Ifit1bl1, Ifit3, Ifngr2, Igfbp4, Igfbp6, Igsf10, Igsf21,
Il13ra1, Il33, Inf2, Inhba, Inpp5j, Insig1, Insyn1, Insyn2b, Ints8, Iqgap2, Irf9, Itga5, Itga9, Itpka, Itpr1, Ivns1abp, Jcad, Kcnab1, Kcnh3, Kcnh4, Kcnip2, Kcnj4, Kcnk2, Kcns2, Kctd17,
Kif17, Klhdc2, Klk6, Krt9, Krtap10-4, Ldlrad4, Lgals3bp, Lingo3, Lmo2, Lpcat4, Lrrc10b, Lrrc9, Lrrk2, Lrrn3, Lsamp, Lsm6, Ltn1, Ly96, Lynx1, Lypla1, Lzts3, Mapda, Mapk4, Mas1, Mgat4c,
Mgat5b, Mgst1, Mir1291, Mir186, Mir29c, Mir380, Mir384, Mir411, Mir483, Mir491, Mir543, Msmo1, Mtrr, Mybl1, Myl4, Myo3b, Nap1l2, Ndst4, Nefm, Neto2, Nexmif, Ngef, Npas2, Nptx2, Nrn1l,
Nsun7, Obscn, Oprd1, Oprk1, Parp12, Paxbp1, Pcdh19, Pcdh20, Pcdhb18, Pde10a, Pde1b, Pde4d, Pdp1, Pdzd2, Penk, Pgap1, Phc3, Phex, Phf6, Phyh, Pigp, Pitpnm2, Pitpnm3, Plk5, Plxdc1,
Plxnd1, Pmepa1, Pmp22, Polr1f, Polr2a, Pou3f2, Ppp1r16b, Ppp1r1a, Ppp1r1b, Ppp4r4, Ppp6c, Pradc1, Prim1, Prima1, Prkar2a, Psat1, Psd, Psme2, Pten, Ptpn5, Ptpn7, Rab2b, Ramp3, Rasd2, Rasgef1b,
Rasgef1c, Rasgrp2, Rasl10a, Rasl11b, Rbm11, Rbm3, Rbp4, Rem2, Rgs11, Rgs14, Rgs19, Rgs4, Rgs9, Rhobtb2, Rif1, Rin1, Rnf112, Rnf213, Rnpep, Rock1, Rpl22l1, Rpl5, Rps6ka5, Rragb, Rtp4,
Rxrg, Ryr1, Sat2, Scn2a, Scn4b, Scn9a, Sec14l1, Sema7a, Septin5, Sfmbt2, Sh2d5, Sh3rf2, Shank3, Slc16a6, Slc35a3, Slc35g2, Slc8a2, Slc9a5, Slf1, Slitrk6, Smc2, Smoc1, Sos1, Sox11, Spata2l,
Spef2, Srsf3, Ssh2, St8sia2, St8sia3, Stard10, Stat1, Stk3, Strn, Sumo1, Syndig1l, Syngap1, Syt12, Taf1d, Taf2, Taf4b, Tbc1d8, Tceal1, Tceal9, Tcerg1, Tesc, Tet2, Thap2, Them6, Tmc3,
Tmem121b, Tmod1, Tpm1, Tra2a, Tra2b, Traip, Trpc6, Tsen15, Tspan6, Txnip, Ublcp1, Unc13c, Uqcc1, Usp18, Vbp1, Vim, Washc4, Wsb1, Xaf1, Xrcc5, Zcchc8, Zfas1, Zfyve28, Zmat1, Zswim6

Gene list: Expression In Striatum Of P62 KO; R6/2 HD Mice Vs P62 KO Mice GSE62210
Study: GSE62210
